BRD-K88510285_B675700.cdx_VCAP_6.0_h_0.04_um
Homo sapiens, Harmonizome dataset LINCS L1000 CMAP Signatures of Differentially Expressed Genes for Small Molecules

Set type: small molecule perturbation
Association: gene-small molecule associations by differential expression of gene following small molecule perturbation
Measurement: gene expression by L1000 assay

Increased expression (189):
1060P11.3, AARS1, ABCC5, ABHD4, ACBD3, ADM, AGO2, AKR1C1, AKR1C2, AKR1C3, AQP3, ARAP2, ARMCX3, ASNS, ASS1, ATF3, ATF4, AVPI1, BAG3, BLMH, C1QB, CARS1, CBR1, CBS, CD4,
CD55, CDKN1A, CEBPB, CEBPG, CEMIP, CHAC1, CHI3L1, CHMP1B, CHORDC1, CLU, COL1A1, CREM, CTH, CXCL14, CXCL8, CYB5R1, CYP1A1, CYP1B1, DDIT3, DDIT4, DENND1B, DNAJA1, DNAJB1, DNAJB2, DNAJB4,
DNAJB6, DNAJB9, DNTTIP2, DRC9, DUSP1, DUSP14, ECPAS, EIF1, EIF4EBP1, EIF5, ELL2, EPRS1, FABP5, GABARAPL1, GARS1, GCLC, GCLM, GEM, GRB10, GUSBP11, HERPUD1, HES1, HMOX1, HSP90AB1, HSPA13,
HSPA1A, HSPA2, HSPA5, HSPA6, HSPA8, HSPA9, HSPB8, HSPD1, HSPH1, HTATIP2, IARS1, ID1, ID3, IFRD1, IGHD, IGHM, IGKC, IGKV1-5, IGKV3-20, IGKV4-1, IGL, IGLJ3, IGLL3P, IGLV2-23, IGLV3-19,
IL2RG, INHBA, JAG1, JMJD6, JUN, JUNB, KLF6, KLF9, KLHL21, MAFF, MAP1LC3B, MARS1, MDFIC, ME1, MLLT11, MMP3, MTHFD2, MYC, NEFM, NELL2, NFE2L2, NFIL3, NIBAN1, NPC1, NQO2,
NR4A2, NTRK2, NUPR1, ODC1, OSER1, PAFAH1B1, PCK2, PDLIM4, PELI1, PER1, PIR, PLIN2, PPP1R15A, PSAP, PSAT1, PSMD12, PSMD14, PSME4, RCAN1, RGS1, RGS2, RHOB, RIOK3, RSRC2, S100P,
SCRG1, SEL1L3, SERPINH1, SFRP4, SIK1, SLC1A4, SLC25A14, SLC30A1, SLC3A2, SLC7A11, SLC7A5, SPAG9, SQSTM1, TAC1, TARS1, TENT5A, TES, TGFBI, TM6SF1, TRIB3, TSC22D3, TSPYL2, TUBB2A, TUBB6, TXNL1,
TXNL4B, TXNRD1, UBXN7, UCP2, UFD1, UPF3B, USP14, VEGFA, WARS1, WFS1, XBP1, XPOT, YARS1, YBX3

Decreased expression (102):
- ABCC4 (ATP binding cassette subfamily C member 4 (PEL blood group))
- ACP3 (acid phosphatase 3)
- ADA (adenosine deaminase)
- ADCY1 (adenylate cyclase 1)
- AKAP1 (A-kinase anchoring protein 1)
- ALDH1A3 (aldehyde dehydrogenase 1 family member A3)
- ANXA3 (annexin A3)
- ARF3 (ARF GTPase 3)
- ARHGAP29 (Rho GTPase activating protein 29)
- ARL6IP5 (ARF like GTPase 6 interacting protein 5)
- ASPH (aspartate beta-hydroxylase)
- ATF5 (activating transcription factor 5)
- B3GNT1
- BST2 (bone marrow stromal cell antigen 2)
- CAMK2N1 (calcium/calmodulin dependent protein kinase II inhibitor 1)
- CCND1 (cyclin D1)
- CD9 (CD9 molecule)
- CEBPD (CCAAT enhancer binding protein delta)
- CLIC3 (CLIC family member 3)
- COX17 (cytochrome c oxidase copper chaperone COX17)
- CRIP1 (cysteine rich protein 1)
- CRYBG1 (crystallin beta-gamma domain containing 1)
- DHFR (dihydrofolate reductase)
- EBP (EBP cholestenol delta-isomerase)
- ELOVL6 (ELOVL fatty acid elongase 6)
- ENC1 (ectodermal-neural cortex 1)
- ENDOD1 (endonuclease domain containing 1)
- ENPP2 (ectonucleotide pyrophosphatase/phosphodiesterase 2)
- ERLIN2 (ER lipid raft associated 2)
- FAS (Fas cell surface death receptor)
- FGG (fibrinogen gamma chain)
- FLNB (filamin B)
- FSTL1 (follistatin like 1)
- GINS1 (GINS complex subunit 1)
- GNG11 (G protein subunit gamma 11)
- GOLM1 (golgi membrane protein 1)
- GPRC5B (G protein-coupled receptor class C group 5 member B)
- GPX1 (glutathione peroxidase 1)
- GUCY1A1 (guanylate cyclase 1 soluble subunit alpha 1)
- GUCY1B1 (guanylate cyclase 1 soluble subunit beta 1)
- H4C3 (H4 clustered histone 3)
- HOPX (HOP homeobox)
- HOXA5 (homeobox A5)
- HPGD (15-hydroxyprostaglandin dehydrogenase)
- IFI6 (interferon alpha inducible protein 6)
- IFIT1 (interferon induced protein with tetratricopeptide repeats 1)
- IFITM1 (interferon induced transmembrane protein 1)
- IFITM2 (interferon induced transmembrane protein 2)
- IFITM3 (interferon induced transmembrane protein 3)
- IGFBP7 (insulin like growth factor binding protein 7)
- INPP4B (inositol polyphosphate-4-phosphatase type II B)
- JADE2 (jade family PHD finger 2)
- KCNN2 (potassium calcium-activated channel subfamily N member 2)
- KLK2 (kallikrein related peptidase 2)
- KLK3 (kallikrein related peptidase 3)
- LRIG1 (leucine rich repeats and immunoglobulin like domains 1)
- LY6E (lymphocyte antigen 6 family member E)
- MARCKSL1 (MARCKS like 1)
- MECOM (MDS1 and EVI1 complex locus)
- MLPH (melanophilin)
- MMD (monocyte to macrophage differentiation associated)
- MSL1 (MSL complex subunit 1)
- MYB (MYB proto-oncogene, transcription factor)
- MYBL1 (MYB proto-oncogene like 1)
- NDUFA2 (NADH:ubiquinone oxidoreductase subunit A2)
- NDUFA3 (NADH:ubiquinone oxidoreductase subunit A3)
- NDUFB1 (NADH:ubiquinone oxidoreductase subunit B1)
- NDUFC1 (NADH:ubiquinone oxidoreductase subunit C1)
- NFIB (nuclear factor I B)
- NPY (neuropeptide Y)
- NREP (neuronal regeneration related protein)
- NRGN (neurogranin)
- PAPSS2 (3'-phosphoadenosine 5'-phosphosulfate synthase 2)
- PBX1 (PBX homeobox 1)
- PEX11A (peroxisomal biogenesis factor 11 alpha)
- PIK3C2B (phosphatidylinositol-4-phosphate 3-kinase catalytic subunit type 2 beta)
- POLR2L (RNA polymerase II, I and III subunit L)
- PTGIS (prostaglandin I2 synthase)
- RAP1GAP (RAP1 GTPase activating protein)
- RARRES1 (retinoic acid receptor responder 1)
- RNASE1 (ribonuclease A family member 1, pancreatic)
- S100A14 (S100 calcium binding protein A14)
- S100A9 (S100 calcium binding protein A9)
- SCNN1A (sodium channel epithelial 1 subunit alpha)
- SFTPA2 (surfactant protein A2)
- SFTPC (surfactant protein C)
- SLC27A3 (solute carrier family 27 member 3)
- SLC4A4 (solute carrier family 4 member 4)
- SORL1 (sortilin related receptor 1)
- SOX4 (SRY-box transcription factor 4)
- SPARC (secreted protein acidic and cysteine rich)
- SPDEF (SAM pointed domain containing ETS transcription factor)
- SPINK2 (serine peptidase inhibitor Kazal type 2)
- SRSF6 (serine and arginine rich splicing factor 6)
- STEAP1 (STEAP family member 1)
- TNFSF10 (TNF superfamily member 10)
- TRIM22 (tripartite motif containing 22)
- TYRP1 (tyrosinase related protein 1)
- UQCR10 (ubiquinol-cytochrome c reductase, complex III subunit X)
- USP18 (ubiquitin specific peptidase 18)
- VCAN (versican)
- VIM (vimentin)
